Organism: Mus musculus
Source: Enrichr library SysMyo Muscle Gene Sets
Set type: genes differentially expressed in disease samples or models against controls
Resource: http://sys-myo.rhcloud.com/

Down-regulated or lower (134):
Dbh, C1qtnf2, Lrtm1, Cavin3, Gsg1l, Ppp1r3c, Tnfrsf12a, Naa40, Mcam, Zfp629, Adam19, Dynll2, Lbh, Lingo3, Nrp2, Lmod3, Lmo2, Rnd3, Manf, Tmprss13, Slc38a2, Trim35, Mtus2, Atp11a, Marcks,
Fam78a, Gng11, Phyhip, Epha4, Srl, Trak1, Tm4sf1, Hspa8, 1110002E22Rik, Ywhag, AI464131, Rasl11b, Perm1, Plekhh1, Hycc1, Col6a3, S1pr3, Tfrc, Sipa1l2, Zbtb43, Itga9, Chek2, Col6a1, Dip2b, Gask1b,
Maged2, Fbrsl1, Alas1, Scn5a, Afap1l1, Tnfaip8, Rnf207, Prdm1, Col1a1, Dnaja4, Rassf8, Fstl1, Fgf16, Frmd5, Rnf150, Samd4, Pptc7, Gja1, Aplnr, Tbx20, Ctps1, Ccnd1, Asb2, Dnajb1, Popdc2,
Nabp1, Tmem204, Magt1, Hif1a, Pxdn, Mtss1, Loxl1, Nceh1, Col5a1, Hspb8, Mfhas1, Vegfa, Slc41a3, Ift20, Arhgef15, Fbn1, Nufip2, Pdgfb, Phldb2, Rhpn2, Tmem51, Chchd4, Col15a1, Magi3, Akap1,
Cyb5b, Gdf15, Hspa5, Ppargc1b, Zfp24, Ung, Klhdc8a, Akap6, Irx4, Cited4, Rasgrp3, Serpinh1, Xpot, Nr3c1, Slc4a4, Ntf3, Srf, Efr3b, Gm16793, Wdr1, Plxnd1, Cfap20, Qki, Col4a2, Kdr,
Ttyh2, Arhgef10l, Col3a1, Col6a2, Larp4b, Slc35e2, Naa16, Gata4, Akr1c14

Set: MGS1158 Murine PPARalphaKO age9to12wk heart oral dose fatty acid trilinolein v control GSE30495
Study: GSE30495
